Gene list: CPC006 A549 6H-chr 2797-80.0
Species: Homo sapiens
Database: Enrichr library LINCS L1000 Chem Pert
Set type: genes differentially expressed after treatment with a drug or compound
Resource: https://clue.io/

Up-regulated or higher (127):
ABCA4, ACTG1, ADAM10, ADCY2, ADH5, AK2, ALDH2, ALDOB, AMDHD2, ANGPT2, ANP32A, AP3D1, AP3S2, APC2, APEH, ARHGAP12, ARID5A, ARID5B, ASMT, ASRGL1, ATP11A, ATP1A1, ATXN10, BCKDK, BCL10,
BCL2L14, BEND5, BIRC2, BTBD2, BTF3P11, C2CD5, C5, CA4, CAB39, CARMIL1, CBLL1, CCDC59, CCL25, CCNC, CCNG2, CCR1, CD40, CDH3, CDHR1, CEP76, CEP83, CHRNA9, CLDN7, COL1A1, COL8A2,
CORIN, CPA4, CPD, CPED1, CROCC, CYP2J2, CYP2W1, DCAF10, DCLK1, DNAH9, DRD2, DYNC2LI1, EDA, EIF1AX, EIF3M, ELOC, EMC7, EMX1, EPOR, ERAP1, ERLIN1, FAM13B, FAM149B1, FBXL12, FBXO9,
FERRY3, FOXRED2, GAR1, GLP2R, GORASP2, GPD2, GREM2, GRID2, GRN, GTF2H3, GTSE1, GZMA, HCRT, HDAC6, HSD17B11, ITGA4, JPT2, JUN, KIF5C, MAIP1, MNAT1, MVB12B, NEU2, NOP14-AS1, NOS3,
NOTCH1, NPC1, ODAD2, PAX4, PCDH7, PHKB, PLCE1, PPARG, PPIG, PRDM16, PRKAG2, PTK2B, RAP1GAP, RBM15B, RRP8, SHB, SLC5A6, SNCA, STX1A, STXBP2, SYK, THAP11, TRIM13, UBE2C, UNC93B1,
ZWINT, ZXDB

Down-regulated or lower (65):
- DNAJC1 (DnaJ heat shock protein family (Hsp40) member C1)
- CBX8 (chromobox 8)
- COPB2 (coat protein complex I subunit beta 2)
- WSB1 (WD repeat and SOCS box containing 1)
- CENPC (centromere protein C)
- BRD3OS (BRD3 opposite strand)
- GYG2 (glycogenin 2)
- KNOP1 (lysine rich nucleolar protein 1)
- GNS (glucosamine (N-acetyl)-6-sulfatase)
- ARMH3 (armadillo like helical domain containing 3)
- BGN (biglycan)
- CACNB1 (calcium voltage-gated channel auxiliary subunit beta 1)
- GABRR2 (gamma-aminobutyric acid type A receptor subunit rho2)
- BSPRY (B-box and SPRY domain containing)
- DNPH1 (2'-deoxynucleoside 5'-phosphate N-hydrolase 1)
- ALDH9A1 (aldehyde dehydrogenase 9 family member A1)
- ARHGAP25 (Rho GTPase activating protein 25)
- BCL2 (BCL2 apoptosis regulator)
- IGHM (immunoglobulin heavy constant mu)
- LMX1B (LIM homeobox transcription factor 1 beta)
- CMA1 (chymase 1)
- ENPP1 (ectonucleotide pyrophosphatase/phosphodiesterase 1)
- HLF (HLF transcription factor, PAR bZIP family member)
- FLJ11292
- CADM4 (cell adhesion molecule 4)
- ATP8B4 (ATPase phospholipid transporting 8B4 (putative))
- TFPI (tissue factor pathway inhibitor)
- NALF2 (NALCN channel auxiliary factor 2)
- CLEC1B (C-type lectin domain family 1 member B)
- HROB (homologous recombination factor with OB-fold)
- HFE (homeostatic iron regulator)
- SEC61A2 (SEC61 translocon subunit alpha 2)
- TMEM62 (transmembrane protein 62)
- BLTP1 (bridge-like lipid transfer protein family member 1)
- AUP1 (AUP1 lipid droplet regulating VLDL assembly factor)
- AHCYL2 (adenosylhomocysteinase like 2)
- FUBP1 (far upstream element binding protein 1)
- APAF1 (apoptotic peptidase activating factor 1)
- AGPAT3 (1-acylglycerol-3-phosphate O-acyltransferase 3)
- CDC45 (cell division cycle 45)
- OLFML2B (olfactomedin like 2B)
- CDC42 (cell division cycle 42)
- RETREG2 (reticulophagy regulator family member 2)
- COL18A1 (collagen type XVIII alpha 1 chain)
- NREP (neuronal regeneration related protein)
- MELK (maternal embryonic leucine zipper kinase)
- HSPH1 (heat shock protein family H (Hsp110) member 1)
- PGRMC1 (progesterone receptor membrane component 1)
- AGPAT4 (1-acylglycerol-3-phosphate O-acyltransferase 4)
- EML3 (EMAP like 3)
- ZNF586 (zinc finger protein 586)
- EED (embryonic ectoderm development)
- HLTF (helicase like transcription factor)
- SNTB2 (syntrophin beta 2)
- NRG1 (neuregulin 1)
- GPR88 (G protein-coupled receptor 88)
- CCND3 (cyclin D3)
- LINC01565 (long independently transcribed non-coding RNA 1565)
- PIERCE1 (piercer of microtubule wall 1)
- EGFR (epidermal growth factor receptor)
- LAMA3 (laminin subunit alpha 3)
- CD320 (CD320 molecule)
- ARL1 (ARF like GTPase 1)
- CLEC2B (C-type lectin domain family 2 member B)
- ALDOA (aldolase, fructose-bisphosphate A)
